Set: OVCA2
Species: Homo sapiens
Database: Harmonizome dataset LINCS L1000 CMAP CRISPR Knockout Consensus Signatures
Description: ovarian tumor suppressor candidate 2.  (NCBI Entrez Gene Database, 124641)
Link: https://ncbi.nlm.nih.gov/gene/124641
Set type: gene perturbation
Association: gene-gene associations by differential expression of gene A following perturbation of gene B
Measurement: gene expression by L1000 assay

Increased expression (250):
HSPA1A, DNAJA3, SLPI, CITED2, MECOM, FABP4, CLEC2B, CHP1, SERPING1, EGR1, CD40, TACSTD2, CYP4B1, CLDN1, MAFB, FRS2, GPNMB, ANXA3, CD55, PFKFB3, LUM, SCARB2, PLK2, CASP10, S100A9,
KRT17, TPBG, TCN1, TNFAIP6, FNDC3B, CP, USP6NL, TMEM45A, IFI16, CA2, SLC19A2, CANX, TNFSF10, ARNT2, LEPROT, NIT1, ASPN, CRISP3, LY96, FGF13, CEACAM6, HSPB8, PPL, DDX3X, EGFL6,
CFH, RHOBTB3, RREB1, SLC6A14, HECA, CSRP3, GASK1B, SGK1, BTBD3, TSPAN8, ELANE, ACKR3, CCL8, GLUL, RC3H2, NPY1R, CD36, FKBP4, NPC1, KRT14, GABRP, EMP1, MMP2, CAV1, SOD2,
IL1RN, ITGA6, SLC39A6, NFKBIE, GBP2, STAM, ATP6V1C1, UBA6, PMAIP1, HSPA6, MRPS30, DNAJA1, YAP1, TASOR2, CEBPB, PELI1, BEX3, BCL6, ADH1B, S100A8, SPRR1B, RBMS1, TENT5A, OXA1L, RGS13,
IFI44L, ELL2, COL11A1, MET, GTF2I, DLG1, RAPGEF2, SNAI2, RUNX1T1, XIC, GOLM1, ADIPOR2, PCNA, AFF4, DCN, MFAP5, NNT, GAREM1, POSTN, MYC, TMOD3, MAN2A1, MTUS1, AQP3, SMPDL3A,
IRAK3, LMAN1, SHC1, COL3A1, CCL20, BAG3, AHNAK, HSPA4L, KIF14, PCSK6, RCHY1, NCSTN, CNN3, MCL1, SLC38A2, MCM2, NFATC3, CASK, OSMR, KRT6A, ZC3HAV1, CPE, C1S, EDEM3, UAP1,
CCL14, RDX, B4GALT1, DNAJC3, IRS2, CEACAM8, CFD, SETD5, PHACTR2, HIPK3, TSC22D2, RTN4, CDA, SLC31A2, DMXL2, SOX4, YBX3, DPT, PHLPP1, VSIG4, MMP10, PCSK5, NR2F2, IL32, KLF4,
RAB1A, REEP5, YIPF6, NCK1, STOM, PPP2CB, CD163, EDNRB, PIAS1, MS4A3, CD14, SMAD4, C21orf91, GBP1, GPRC5A, ZNF638, MAP4K4, KIF5B, PXDN, ZBTB35, BRD2, ASXL2, FMOD, KRT19, BMAL2,
MAP1LC3B, ARID5B, CCND2, ZCCHC2, TULP3, IL6, PLXNC1, SLC16A1, SERPINB2, LAMA2, PRKAA1, CDV3, ITGB6, ENC1, CPM, FOXO1, RIPOR2, SPTBN1, ANKRD12, ITGAM, ORM1, SERPINB4, PRTN3, GPR87, BMP2,
DAAM2, SLCO4A1, TLCD3A, PSMD12, WASL, SIRPA, RGCC, ABLIM3, EXOC5, MDM2, PEX13, GOLGA8A, ADNP, ACSL1, GSN, WDR37, DDX21, SERPINB8, SPINK1, C4BPB, HOMER1, MYLIP, ABLIM1, C1QB, NOTCH2NLA

Decreased expression (250):
RPS4Y1, SRC, LGALS1, MDK, IGFBP2, CLU, AKR7A2, SPOCK1, CHKB, SIRT3, AKR7A3, METRN, EPHB2, PCP4, AKT3, DPEP1, SLC47A1, PCK2, RCAN1, AHCY, SRGN, DLK1, LY86, PRKCQ, CD8A,
NQO1, CD3E, PRPF4, LAMP5, SPINK2, AMIGO2, PRUNE2, ACOX2, ADI1, BAMBI, CDC45, SCAND1, MAP2K6, SERPINB6, UCHL1, PCCA, DCXR, CD3D, SIGIRR, GPX2, HSDL2, TCF7, EAF2, DKK1, IGFBP6,
PADI2, BIRC5, DEGS1, IKBKE, CLCA1, PBX3, ARID4A, CDH2, SMARCD2, GNG4, SLC39A4, SNAP25, MEN1, BGN, CCDC85B, NUDT11, ALCAM, FEZ1, CBR3, APOBEC3G, PRKCA, SLC26A3, KCNJ16, ABCC3, PSMD13,
TUBB2B, NDUFB7, ISYNA1, SERPINE2, MAL, PPP1CB, FRG1, RGS1, ASRGL1, RAMP1, LEFTY1, RNASE6, ENG, IL7R, JUND, NVL, NPY, TSNAX, GLB1L2, LTBP1, MEIS1, CAMK2N1, PSMB10, PTGDS, ZBTB18,
ICAM2, TMEM38B, COCH, GLYAT, RPS6KA1, LCN2, PHYH, IL2RG, FABP1, DDB2, APOM, NT5DC2, ASF1B, CTSZ, SPCS3, SPON2, FGFR4, KDM5D, CEMIP, CYBA, BACE2, NRIP3, NKX3-1, NOX1, MRPL23,
RNF43, ILKAP, CD320, MID1, AGA, FAM107A, CCNF, ASMTL, CD81, EIF1AY, HMGB3, REG1B, GPR183, RUVBL1, IARS2, NEK2, KCNE4, GBA3, TMOD1, AOC1, MFAP3L, MIR9-1HG, IDH2, SDC1, PF4,
USH1C, ABCG2, FTH1, FCGBP, RALY, LY75, JADE3, ATP10B, SLC1A5, RHOC, ZBTB20, CDH17, FASN, DEFA6, TOR3A, TYRP1, HMMR, LGALS9, BCL7C, POLDIP2, MARCKSL1, CCR7, CLEC11A, GMPS, CD2,
SLC5A6, OLFM4, FLNC, ITPK1, EMX2, ACAN, CRAT, PKN1, MYL6B, PUF60, FGFR3, LAGE3, CHRNA3, GINS1, ELF3, CD52, ABCC4, NEFH, HACL2, LRRN3, CALB1, SLC44A1, BBLN, TARP, NR0B1,
CRIP1, PBLD, SIVA1, HGH1, CD4, HMGN4, CCL5, TADA2A, BHLHE41, SELL, NINL, WWTR1, PLK1, CD200, SLC25A1, CA12, VWA1, GGT1, MZB1, LGALS3, IFT20, SEL1L3, ECI2, COX15, SEMA4G,
RUBCNL, NSL1, QPCT, GPX4, DHFR, PIR, CDHR1, CBR4, PWP1, PCSK1N, CRYL1, MAB21L2, PNMA2, SH2D1A, CD84, ETFB, MTMR11, LPXN, RAPSN, DES, GSTZ1, ABHD11, MIPEP, LDOC1, CD1C
